# CPC012 MCF7 6H-BRD-K66426634-10.0

Organism: Homo sapiens
Source: Enrichr library LINCS L1000 Chem Pert
Set type: genes differentially expressed after treatment with a drug or compound
Resource: https://clue.io/

Up-regulated or higher (13):
ALDOB, PSMA7, ANP32A, EIF4B, MELK, APRT, GATA2, DNTTIP2, AAK1, AKAP13, DNAH3, FBXO5, CCDC144A

Down-regulated or lower (9):
APOE, ATXN10, ATXN2L, ERG, GZMK, HNF4A, MRPL15, NUDT7, USP22
